# Increased/decreased protein abundance (YHB1 (YGR234W)) in BY4741

Organism: Saccharomyces cerevisiae
Source: BioGRID ORCS
Library: Yeast Editing Library (Kruglyak, 2022) (Cytosine Base Editing-Mediated Gene Perturbation, perturbation, BE3)
Format: Pool, phenotype screen
Genes scored: 4485
Analysis: Log2 Fold Change (L2FC)
Hit criterion: Score.2 (q-Value) < 0.05
Study: Schubert OT (2022), PMID 36326816

Authors screened for genes whose perturbation by a cytosine base editor resulted in modified abundance of a GFP tagged reporter protein (YHB1 (YGR234W))|Authors used FACS to isolate cell populations which very high or very low GFP.|Genes with a significant  negative logfold change show high abundance in low GFP populations compared to high GFP populations suggesting perturbation of the gene results in decreased abundance of the tagged gene.|Genes with a signigicant positive logfold change show high abundance in high GFP populations compared to low GFP populations suggesting perturbation of the hit gene results in increased abundance of the  tagged gene.

Hits (230):
REB1, SSY5, NGG1, SSY1, YDR341C, GCN5, SAM35, FUS3, RPA135, PLC1, RSC30, LCB2, PTR3, NOP4, YHB1, SAM37, SNF6, HAP1, SPT3, INO80, HSP60, DBP6, PDR1, YTA7, YAP7,
RPL19A, HEM12, TAF6, HEM13, PCM1, ROK1, ARB1, DBP9, RPL3, RPS7A, LCB1, RIB4, TRA1, HEM2, HEM3, CYR1, FUN12, RIB1, VTS1, TIM23, OLE1, DBP7, TOM40, RIA1, ECM16,
RAS2, RPA49, CTK2, MRD1, FPR1, ISM1, ILV3, RIX7, ADA2, RRP42, RIB5, IPI3, PET9, STP1, TRL1, IXR1, GLN1, RPL32, RRB1, YLR140W, UTH1, GLN4, SXM1, TAM41, SWE1,
INP53, ERV1, SUV3, ASF1, TIF34, HEM15, TAD3, DCK1, TOR2, URA4, RRN11, REI1, TRM112, IML1, PGS1, ESA1, MMF1, MGE1, HEM1, UTP15, MAK16, PXR1, CDC1, MET12, PRS1,
PWP1, NFS1, SOK2, RRS1, MUB1, NOP1, HRR25, SEN1, RRP1, SQT1, CDC25, POP1, PTC4, NNR1, SUI3, MAK21, FHL1, AVO1, TOM5, RSC3, RAD53, SPT7, AFT2, SUI2, SSK2,
MPE1, SNF11, CIS3, CDC5, HXT3, RPT1, YLR278C, NMA1, TIP41, UBC4, CLB4, UFD4, KOG1, ADH7, GAL11, STP22, IDI1, MET30, MEH1, CAB2, SPP382, CHD1, QNS1, ERG13, STE11,
VID22, GPB1, ELP4, GTR1, CYS3, RNA15, GAT2, ADO1, DOA1, MIT1, AAH1, SAP155, RPN2, MOT3, DED1, TAF2, NCP1, CDC34, ACS2, IRA1, SEH1, PRE3, UMP1, YHR071C-A, RTC1,
TBF1, HOG1, RIM2, RIM8, ERG20, HXK2, CAD1, SUM1, GSH2, CCT4, MRPL35, PRE4, CAB1, PRE2, ERG4, YMR153C-A, ERG12, SIN3, RIM101, RIM13, SSK1, UTR1, SOD1, VPS36, RPN11,
IKI1, YGR122W, SKI3, PRE7, PRE1, PUF3, RSC2, RPT6, PHO2, ERG3, NAM7, UBC9, PUP1, ERG11, NMD2, PRE6, IRA2, RRD1, ADK1, UME6, ERG7, TAF1, ERG2, RXT3, UPC2,
GSH1, ERG10, ERG8, ERG6, SIT4

Cells: BY4741 (Saccharomyces cerevisiae)
Setup: Timecourse, 9 Hours
Phenotype: protein/peptide accumulation
